# Tunicamycin 129S1Sv-ImJ mice - primary Mouse Embryonic Fibroblasts GSE63756

Organism: Mus musculus
Source: Enrichr library RNA-Seq Disease Gene and Drug Signatures from GEO
Set type: genes differentially expressed between conditions of a GEO RNA-seq study
Resource: http://www.ncbi.nlm.nih.gov/geo/

Up-regulated or higher (494):
Aars1, Abce1, Actr2, Actr3, Adam9, Aff1, Aff4, Aldh18a1, Amotl2, Ankrd1, Ankrd11, Anp32b, Anxa1, Anxa3, Anxa5, Arcn1, Arf4, Arhgap29, Arhgef2, Arl1, Arpc2, Asns, Atf4, Atp13a3, Atp2a2,
Atxn2l, Azin1, B2m, Bcat1, Bclaf1, Bdnf, Bhlhe40, Brd2, Btf3, Bzw1, C1qtnf3, Cald1, Calm1, Calm2, Calr, Calu, Camk2d, Canx, Caprin1, Capza2, Cars1, Cav1, Cavin2, Cblb, Ccar1,
Ccl2, Ccl7, Ccn1, Ccn2, Ccn4, Ccng1, Cct2, Cct4, Cct8, Cd164, Cd44, Cdc42, Cdc42ep3, Cdh11, Cdv3, Cep170, Cfl2, Cggbp1, Ch25h, Chac1, Chd2, Cited2, Cltc, Cnbp, Col8a1,
Copb1, Cops2, Coq10b, Cpe, Creb3l2, Creld2, Csde1, Csf1, Csnk1a1, Ctsl, Cttnbp2nl, Cul3, Cyb5r1, Cyp1b1, Ddit3, Ddr2, Ddx21, Ddx3x, Ddx5, Ddx50, Denr, Derl1, Dhx15, Dlc1, Dnaja1,
Dnaja2, Dnajb11, Dnajb9, Dnajc10, Dnajc3, Dstn, Dync1i2, Dynlt3, Edem1, Eef1a1, Eef1b2, Eef1g, Egr1, Eif1, Eif1a, Eif2s2, Eif2s3x, Eif3a, Eif3c, Eif3e, Eif3j2, Eif4a1, Eif4a2, Eif4b, Eif4e,
Eif4ebp1, Eif4g2, Eif5, Eif5b, Emp1, Enah, Eprs1, Ereg, Ero1a, Errfi1, Esd, Esyt2, Etf1, Exoc5, F2r, F3, Far1, Fermt2, Fgf7, Fhl1, Filip1l, Flrt2, Fosl2, Frmd6, Fstl1,
Gadd45a, Gadd45b, Gadd45g, Gars1, Gask1b, Rgs16, Gdi2, Ggnbp2, Ghitm, Glce, Gm10275, Gm12918, Gm15459, Gm15500, Gm21092, Gm28661, Gm29216, Gm5641, Gm6863, Gm8355, Gm9843, Gmfb, Gnai3, Gnl3, Grem1,
Gtpbp4, H3f3b, Hbegf, Hdlbp, Herpud1, Hif1a, Hmga2, Hmox1, Hnrnpa1, Hnrnpa2b1, Hnrnpa3, Hnrnpc, Hnrnpdl, Hnrnpf, Hnrnph1, Hnrnpk, Hnrnpu, Hsp90aa1, Hsp90ab1, Hsp90b1, Hspa4, Hspa9, Hspd1, Hyou1, Iars1,
Ibtk, Ier3, Ifrd1, Ipo5, Ipo7, Itgb1, Ivns1abp, Jag1, Junb, Kctd11, Kif5b, Klf4, Klf6, Ktn1, Lamp2, Laptm4a, Lars2, Dld, Lif, Lims1, Lox, Lpp, Magt1, Manf, Map4k5,
Mapk6, Mapre1, Marcks, Mat2a, Matr3, Mbnl1, Mbnl2, Mcfd2, Mdm2, Mef2a, Metap2, Mob1a, Morf4l1, Morf4l2, mt-Atp6, mt-Co1, mt-Co2, mt-Co3, mt-Cytb, mt-Nd1, mt-Nd2, mt-Nd4, mt-Nd5, mt-Nd6, Mtdh,
Mthfd2, Mtpn, Myl12a, Naa50, Nabp1, Naca, Nap1l1, Nars1, Nckap1, Nfe2l1, Nfil3, Nktr, Nmd3, Nme2, Noct, Myc, Nop56, Nop58, Nopchap1, Npm1, Nptn, Nuak1, Nucleolin, Nupr1, Nus1,
Oat, Ostc, P4hb, Pabpc1, Pafah1b1, Pck2, Pdia3, Pdia4, Pdia6, Pdlim5, Pgk1, Pgrmc1, Phgdh, Phlda1, Phldb2, Picalm, Pik3c2a, Pja2, Pla2g4a, Plcxd2, Plk2, Pls3, Postn, Ppia, Ppp1cb,
Ppp1r15a, Ppp4r2, Prag1, Prdx1, Prkar1a, Prpf40a, Prrx1, Prss23, Psat1, Psmc6, Ptgs2, Ptma, Ptp4a1, Ptp4a2, Ptpn12, Lars1, Qki, Rab18, Rab1a, Rab2a, Rabggtb, Rac1, Rad23b, Ran, Ranbp2,
Rap1b, Raph1, Rars1, Rbm15b, Rbm25, Rbm3, Rbm39, Rbms1, Rbpj, Rheb, Rhoa, Riok3, Rlim, Rnd3, Rnf11, Rock2, Rpl10-ps3, Rpl10a-ps1, Rpl13a, Rpl14, Rpl22l1, Rpl23, Rpl23a, Rpl24, Rpl3,
Rpl3-ps1, Rpl35a, Rpl4, Rpl6, Rpl7, Rpn1, Rps12-ps3, Rps13-ps1, Rps20, Rps24, Rps27a-ps3, Rps3, Rps3a2, Rps3a3, Rps4x, Rps6-ps4, Rps7-ps3, Rps8, Rpsa-ps10, Rrbp1, Rsl1d1, Rsrc2, Rtn4, Sar1a, Saraf,
Sars1, Sash1, Sat1, Sdcbp, Sdf2l1, Sec61a1, Sec62, Sec63, Sel1l, Selenok, Selenos, Selenot, Serbp1, Serinc1, Serinc3, Serp1, Serpine1, Serpinf1, Serpinh1, Sesn2, Sf3b1, Sgk1, Spp1, Sh3bgrl, Sh3glb1,
Sh3kbp1, Shmt2, Skil, Slc20a1, Slc35b1, Slc38a2, Slc3a2, Slc7a1, Slc7a5, Snai2, Snx5, Soat1, Sparc, Spcs3, Sqstm1, Srsf1, Srsf11, Srsf2, Srsf3, Srsf5, Srsf6, Ssb, Ssr1, Ssr3, Strn3,
Stt3a, Stt3b, Sumo2, Surf4, Syncrip, Syvn1, Taf1d, Tagln, Tardbp, Tars1, Tax1bp1, Tcea1, Tceal8, Tceal9, Tcp1, Tead1, Tes, Tgif1, Thap12, Thoc1, Tiparp, Tm9sf2, Tm9sf3, Tmcc3, Tmed2,
Tmed5, Tmed7, Tmem41b, Tmsb4x, Tnfaip3, Tpm4, Tpp2, Tpt1, Tra2b, Trib3, Trim35, Trim59, Trip12, Tsc22d1, Tsc22d2, Txnip, Uba6, Ube2d3, Ugdh, Uso1, Usp36, Usp47, Usp9x, Vcam1, Vcp,
Vegfa, Vgll3, Vmp1, Vps35, Wars1, Wdr43, Wls, Wsb1, Xbp1, Xpot, Yars1, Ywhab, Ywhae, Ywhaq, Ywhaz, Zc3h15, Zc3h7a, Zfas1, Zfp703

Down-regulated or lower (497):
Klhl21 Tkt Gsn Vcl Dab2ip Extl3 Homer3 Adam15 Plcb3 Tle5 Lamb2 Mprip Med25 Cap1 Inhba Actn4 Csk Vim Ldha Gnas Ptprf Myo10 Hk1 Gas2l1 Phldb1
Flnc Tnrc18 Akap12 Kank2 Thy1 Sdc3 Rps13 Rusc2 Rpl41 Add1 Ckb Pip5k1c Tln1 Rab5c Slc39a1 Ppp1r14b Mical2 Lmna St3gal2 Rpl37a Fn1 Tspan9 Ahnak Cbx6 Sptan1
Bag6 Pbxip1 Ptprs Cfl1 Rpl37rt Mtcl2 Sptbn1 Flna Adm Fscn1 Scd2 Gm42674 Piezo1 Cnot12 Rab1b Rpl36 Cul7 Hdac7 Wnk1 Nfic Glg1 Sidt2 Eif4g1 Ap2a2 Slc25a1
Ptms Col16a1 Ubb Ftl1 Rps16 Cluh Sh3pxd2b Osbpl5 Git1 Mknk2 Gtf3c1 Fbln5 Klf13 Rps15 Arhgef40 Rpl28 Mlec Parvb Tpm1 Maged1 Hspa8 Clip2 Atp11a Ccnd3 Lasp1
Gna12 Pik3r2 Lrp10 Prrc2b Usp5 Srxn1 Tuba1b Dctn1 Id1 Dbn1 Rps5 Tmem63b Dap Cavin1 Slc38a10 Ece1 Chpf Ski Psap Mtch1 Fblim1 Col6a1 Bak1 Eno1b Fhod1 Hmga1
Cst3 Pfn1 Cep250 Zmiz1 Col5a1 Gnai2 Numbl Phc2 Ehd1 Gas6 Ttyh3 Plxnb2 Anxa6 Mgat1 Aldoa Pcolce Fbxw8 Atp6v0c Rapgef1 Tubb2a Grk2 Fgfr1 Neu1 Hspb1 Myh9
Arhgef17 Ahnak2 Prrc2a Bcl9l 5031439G07Rik Ak1 Thbs1 Cttn Atp1a1 Ap3d1 Akr1b1 Slc35e4 Rhob 2900026A02Rik Fbn1 Pakap Aacs Eif5a Slc4a2 B4galt5 Rasa4 Tuba1c Gns Emilin1 Pgd
Eno1 Loxl2 Stat3 Tnk2 Rnf10 Agrn Gpi1 Timp2 Fasn Dlg5 Ltbp3 Itga3 Pkm Ptbp1 Nol6 Bax Adam19 Psmd3 Plec Plaur Ehbp1l1 Ext2 Actg1 Flnb Uba1
Myo1e Myo1c Ctdsp2 Trrap Col5a2 Thg1l Tubb4b Akap13 Smarca4 Abhd17a GM20390 Tubb5 Marveld1 Cnn2 Gapdh Sh3pxd2a Uba52 Vasn Megf8 Rps10 Ptpn11 Scap Furin Phlda3 Ncs1 Col2a1
Speg Acly Wdr81 Ncam1 Clcf1 Rps21 Plau Loxl1 Angptl2 Igfbp7 Ddr1 Pear1 Plbd2 Rps29 Myadm Rps2 Ubap2 Rps7 S100a11 Shc1 Crip2 Gm7336 Atp5f1b S100a6 Pkd1
Flii Dot1l Bgn Tgm2 Scarf2 Calm3 Actb Cic Mgrn1 Ripor1 Palld Chd4 Lima1 Ube3b Cryab Rps6ka4 Smo Triobp Ccnd1 Clic1 Srebf2 Mlf2 Cdc42bpb Ctsa Mfge8
Col1a2 Acta1 Thbd Itga5 Nes Axl Marcksl1 Ptk7 Dvl1 Efhd2 Kif1c Ehd2 Pex5 Gnb2 Map7d1 Mrc2 Bag3 Inf2 Oaf Inppl1 Sigmar1 Rpl12 Igf2r Csrp1 Itgb3
Crlf1 Tubb6 Actn1 Cdc42se1 Snd1 Sh3gl1 Rpl7a Selenon Zswim8 Ppp6r1 Qsox1 Itgb5 Myo9b Mif Akt1 Cad Abr Cd81 Grn Ltbp2 Nphs1 Chst12 Gpc1 Map1a Atp5mc2
Rpl31 Plxna1 Ankrd13a Cep170b Ncor2 Dhcr24 Crtap Agpat1 P3h4 Acta2 Midn Rpl11 Tubb2b Unc5b Ubc Msn Sema7a Ncln Atp8b2 Cdkn1a Hspa1b Acot7 Plod3 Ldlr Fam89b
Samd4b Ubap2l Rpl13 Myl9 Dysf Ogdh Txndc5 Gm45234 Col3a1 Nbl1 Vasp Ppp1r10 Ints1 Cemip2 Arhgap1 Rnf187 Tns1 Galnt2 Rpl10 Ckap4 Ephb4 Ctsd Cenpb Eef2 Jup
Srf Plekhg2 Pcbp4 Wdr1 Tmem184b Pxdn Ipo4 Rpl18a Tns3 Hmga1b Loxl3 Tpi1 Dync1h1 Fat1 Kmt2d Adgrl1 Hcfc1 Coro1c U2af2 Chst11 Ubr4 Itpr3 Pcdhgc3 Chd3 Dnm2
Tuba1a Col1a1 Mfn2 Huwe1 Ppp1r9b Pgam1-ps2 Arhgap23 Uba52rt Chst2 Col6a3 Kctd10 Nid1 Adcy6 Gcn1 Ap2a1 Cyb5r3 Col4a1 Sh3bgrl3 Frmd8 Hspg2 Sec13 Fkbp10 Kif1a Arhgef1 Lrrc32
Timp3 Nacc1 Niban2 Lamc1 Retreg3 Cd151 Arpc1b Cspg4 Actr1a Slc6a6 Mvp Gaa Rps28 Ier5l Arhgdia Nisch Bltp2 Abhd4 Ankrd52 Pip4k2b Map2k3 Tpm2 Tnpo2 Tnc Limk1
Fau Lgals1 Vat1 Cd248 Mcam Rps2-ps10 Rps2-ps13 Pdgfrb Sdc1 Col7a1 Ndst1 Arf3 Aebp1 Rpl27 Klhl26 Ddb1 Colgalt1 Tinagl1 Clstn1 Col4a2 Sbf1 Prpf8 Atp5f1d Gatad2a Bmp1
Dag1 Uqcr11 Tmsb10 Slc6a8 Csnk1g2 Chpf2 Anxa2 Gna11 Iffo2 Cs Lrp1 Acap3 Adgra2 Grk6 Wdr6 Atp6-ps Aco2 Mmp14 Zdhhc8 Lrp5

Study: GSE63756
